Organism: Homo sapiens
Source: Harmonizome dataset CM4AI KOLF21J CRISPRi Gene Perturbation Atlas
Set type: gene perturbation
Association: gene-gene perturbation associations by differential expression of gene A following perturbation of gene B
Measurement: gene expression by RNA-seq

Increased expression (287):
MSMP, DNAI7, AGAP2, KCNH3, SMIM36, DNAI2, SYTL4, MYO16, IFITM10, C11orf87, FLT3LG, DDX4, NOTCH2NLB, PRRT1B, C1QTNF1, TRIM47, EFCAB8, IQCN, THBD, ROM1, GAPDHS, CXCL2, UBE2U, HBZ, C1orf146,
VSTM2A, ADGB, SUSD2, SCNN1G, HORMAD2, LMO2, PAX6, PAX7, PAX4, SIGLEC9, SPOCD1, MFAP5, MYCT1, MYOM3, ANKRD34A, FAM221B, MCCC2, MS4A15, CYP7A1, PRSS21, CHRNB3, FAM181B, RNF39, MAS1, SLC22A6,
CHRNA10, FGF9, RNASE9, PCDHGA11, AIPL1, FLI1, RSPH1, TTLL2, MROH6, SOWAHB, IL18R1, MUC20, SULT6B1, CTPS2, PGBD4, GALR3, CPLX4, ASGR2, BTBD16, OR9H1, FMO2, PLCZ1, SLC2A2, CSGALNACT1, MYEOV,
MYL10, PCP4L1, GPR37L1, ARL14EPL, C4orf50, LRRC71, TAS1R1, AMY1A, VN1R1, LINC02798, LOC124904542, GNG5B, CFAP73, MUCL3, DNAAF6, SOFU1, PLAAT2, CCDC198, GASK1B, PLAAT4, CPHXL2, SAMD11, IL1R2, TLE6, DMP1,
OR2A25, SLC22A16, MS4A6E, PIGZ, MS4A4E, SACK1A, ALOX15, IGFL4, SPAM1, RAX, NXPE2, LOC124900192, MPPED1, ALG10B, SAA1, CDKN2A, PIWIL1, C1QL3, CXCL14, KCNG2, MAL, MAG, DAO, FAM43B, HES4,
CYP4B1, OR13A1, EBF4, DAW1, TMEM31, IP6K3, CST7, TESPA1, EFCAB3, TPPP2, RSPH10B2, APOB, ALAS2, TTBK1, PRND, IL12B, CYBB, NXF2B, GNG8, NBPF9, DOC2B, ALDH3A1, NGB, BTNL2, ARR3,
CTAGE9, SLC6A13, SH2D4B, SAMD5, CBX8, GABRR2, C2CD4A, BCO1, ZFP92, CATIP, LAIR1, TSNAXIP1, ADAM2, EPHA5, ZGLP1, ZC3H12D, IL21R, PLCL1, CAMK2B, CAMK2A, PRM1, CALR3, KCNN4, PARP15, LKAAEAR1,
PF4V1, TTC22, CLEC2A, IL10RA, EIF3CL, ICAM4, SGSH, KIF19, LPA, TRAF3IP3, UPK1A, DRC7, BANF2, TNMD, STOML3, LRRC24, PPY, LAMP5, ACSM1, HIGD1C, ABCA12, ITGAL, C1orf105, POU3F2, NFE2,
C19orf84, ERVV-2, ERVV-1, RBP4, MT1M, SERPINB3, OR56B4, MEIS1, CCNA1, WSCD2, NSDHL, ZNF750, BORA, MMAA, THOC3, BBS9, MND1, VCF1, TLL2, ABHD1, NAA80, FKBP1B, PEX5L, GPR87, ZNF318,
G6PD, INF2, EI24, RIOK2, LYSMD3, SYNDIG1, C1orf174, ZMAT1, PSTK, KLK5, SLC35E1, PCDHA10, VPS26A, ARHGAP5, ARRDC1, PVR, EFHC1, ZNF723, HASPIN, NPIPB7, PRELP, PANX2, COL4A5, RADIL, MTDH,
FBXL18, DAAM1, GPAM, PSMB7, TMEM163, IGDCC4, TLCD3A, TTLL6, ZSCAN26, THBS2, TIPIN, SDHAF3, NDUFA10, EMD, GMPR, ALG11, PBDC1, HYCC1, NIT1, NEGR1, RAPGEF5, CA3, UNC13D, SLC1A6, KLHL42,
YPEL3, MRPL4, RAD9A, ACADM, HEBP2, NME7, ARV1, PRKAR2A, MPRIP, CENPS, MEX3D, FBXL3

Decreased expression (130):
- TRIM21 (tripartite motif containing 21)
- ZNF205 (zinc finger protein 205)
- LSMEM2 (leucine rich single-pass membrane protein 2)
- ADAMTS4 (ADAM metallopeptidase with thrombospondin type 1 motif 4)
- CXCL17 (C-X-C motif chemokine ligand 17)
- CALB2 (calbindin 2)
- NUDT4B (nudix hydrolase 4B)
- GNAZ (G protein subunit alpha z)
- ZBTB12 (zinc finger and BTB domain containing 12)
- DDIT4L (DNA damage inducible transcript 4 like)
- CARD14 (caspase recruitment domain family member 14)
- FGF22 (fibroblast growth factor 22)
- RGS14 (regulator of G protein signaling 14)
- SLC26A7 (solute carrier family 26 member 7)
- SPATA32 (spermatogenesis associated 32)
- VSTM2L (V-set and transmembrane domain containing 2 like)
- C5orf47 (chromosome 5 open reading frame 47)
- CA9 (carbonic anhydrase 9)
- CIITA (class II major histocompatibility complex transactivator)
- SYCP3 (synaptonemal complex protein 3)
- GABBR2 (gamma-aminobutyric acid type B receptor subunit 2)
- ZNF469 (zinc finger protein 469)
- SLITRK3 (SLIT and NTRK like family member 3)
- NDST2 (N-deacetylase and N-sulfotransferase 2)
- ACKR3 (atypical chemokine receptor 3)
- AQP3 (aquaporin 3 (Gill blood group))
- TXLNB (taxilin beta)
- NCSTN (nicastrin)
- DUSP8 (dual specificity phosphatase 8)
- EPHA3 (EPH receptor A3)
- MOG (myelin oligodendrocyte glycoprotein)
- CAPN3 (calpain 3)
- MARCHF9 (membrane associated ring-CH-type finger 9)
- SLC22A2 (solute carrier family 22 member 2)
- AOC2 (amine oxidase copper containing 2)
- H4C12 (H4 clustered histone 12)
- LIPT2-AS1 (LIPT2 antisense RNA 1)
- APOBEC3G (apolipoprotein B mRNA editing enzyme catalytic subunit 3G)
- CYP2C8 (cytochrome P450 family 2 subfamily C member 8)
- TNFRSF18 (TNF receptor superfamily member 18)
- POLR2J2 (RNA polymerase II subunit J2)
- TRIM54 (tripartite motif containing 54)
- HCN2 (hyperpolarization activated cyclic nucleotide gated potassium and sodium channel 2)
- OR2A12 (olfactory receptor family 2 subfamily A member 12)
- SPMIP4 (sperm microtubule inner protein 4)
- PCDHA11 (protocadherin alpha 11)
- DPY19L3 (dpy-19 like C-mannosyltransferase 3)
- RNF112 (ring finger protein 112)
- KEAP1 (kelch like ECH associated protein 1)
- PPIP5K1 (diphosphoinositol pentakisphosphate kinase 1)
- RPS6KA1 (ribosomal protein S6 kinase A1)
- PTPRG (protein tyrosine phosphatase receptor type G)
- SP4 (Sp4 transcription factor)
- PDK1 (pyruvate dehydrogenase kinase 1)
- ENOX1 (ecto-NOX disulfide-thiol exchanger 1)
- KPNA6 (karyopherin subunit alpha 6)
- OXA1L (OXA1L mitochondrial inner membrane insertase)
- AP4E1 (adaptor related protein complex 4 subunit epsilon 1)
- TXNL4B (thioredoxin like 4B)
- ZFYVE19 (zinc finger FYVE-type containing 19)
- NOTCH2NLA (notch 2 N-terminal like A)
- PLAC8L1 (PLAC8 like 1)
- RASGRP4 (RAS guanyl releasing protein 4)
- STX19 (syntaxin 19)
- S1PR3 (sphingosine-1-phosphate receptor 3)
- SETD7 (SET domain containing 7, histone lysine methyltransferase)
- SEC24D (SEC24 homolog D, COPII component)
- SCAF4 (SR-related CTD associated factor 4)
- NELFCD (negative elongation factor complex member C/D)
- HNRNPU (heterogeneous nuclear ribonucleoprotein U)
- EIF1AD (eukaryotic translation initiation factor 1A domain containing)
- BDNF (brain derived neurotrophic factor)
- H4C3 (H4 clustered histone 3)
- XKR5 (XK related 5)
- TMEM35A (transmembrane protein 35A)
- KCNIP2 (potassium voltage-gated channel interacting protein 2)
- TGFBR1 (transforming growth factor beta receptor 1)
- NOP58 (NOP58 ribonucleoprotein)
- TMEM121B (transmembrane protein 121B)
- REPIN1 (replication initiator 1)
- HTR2B (5-hydroxytryptamine receptor 2B)
- USF2 (upstream transcription factor 2, c-fos interacting)
- CDK19 (cyclin dependent kinase 19)
- APBA3 (amyloid beta precursor protein binding family A member 3)
- LRRC17 (leucine rich repeat containing 17)
- YTHDF3 (YTH N6-methyladenosine RNA binding protein F3)
- ARHGAP1 (Rho GTPase activating protein 1)
- CEBPB (CCAAT enhancer binding protein beta)
- INSYN2A (inhibitory synaptic factor 2A)
- LGALS3 (galectin 3)
- CNKSR3 (CNKSR family member 3)
- NCS1 (neuronal calcium sensor 1)
- DYNLT5 (dynein light chain Tctex-type family member 5)
- ST8SIA5 (ST8 alpha-N-acetyl-neuraminide alpha-2,8-sialyltransferase 5)
- MDN1 (midasin AAA ATPase 1)
- TAP2 (transporter 2, ATP binding cassette subfamily B member)
- DPPA2 (developmental pluripotency associated 2)
- DRC10 (dynein regulatory complex subunit 10)
- TMEM175 (transmembrane protein 175)
- RNPEPL1 (arginyl aminopeptidase like 1)
- NAT9 (N-acetyltransferase 9)
- MROH8 (maestro heat like repeat family member 8)
- ZBTB7B (zinc finger and BTB domain containing 7B)
- CHGB (chromogranin B)
- TET1 (tet methylcytosine dioxygenase 1)
- TAX1BP1 (Tax1 binding protein 1)
- PNPO (pyridoxamine 5'-phosphate oxidase)
- TBC1D1 (TBC1 domain family member 1)
- ZNF33B (zinc finger protein 33B)
- GRIP1 (glutamate receptor interacting protein 1)
- LONP1 (lon peptidase 1, mitochondrial)
- OGN (osteoglycin)
- NOP9 (NOP9 nucleolar protein)
- APRT (adenine phosphoribosyltransferase)
- PLP1 (proteolipid protein 1)
- ZNF786 (zinc finger protein 786)
- PARP14 (poly(ADP-ribose) polymerase family member 14)
- TRAPPC12 (trafficking protein particle complex subunit 12)
- SATL1 (spermidine/spermine N1-acetyl transferase like 1)
- VKORC1L1 (vitamin K epoxide reductase complex subunit 1L1)
- SLC44A2 (solute carrier family 44 member 2 (CTL2 blood group))
- HK2 (hexokinase 2)
- BMPR2 (bone morphogenetic protein receptor type 2)
- ZBED4 (zinc finger BED-type containing 4)
- TFAM (transcription factor A, mitochondrial)
- KCTD10 (potassium channel tetramerization domain containing 10)
- KHDC4 (KH domain containing 4, pre-mRNA splicing factor)
- LATS1 (large tumor suppressor kinase 1)
- PLPPR1 (phospholipid phosphatase related 1)
- ZNF273 (zinc finger protein 273)

Set: MKNK1
MAP kinase interacting serine/threonine kinase 1. This gene encodes a Ser/Thr protein kinase that interacts with, and is activated by ERK1 and p38 mitogen-activated protein kinases, and thus may play a role in the response to environmental stress and cytokines. This kinase may also regulate transcription by phosphorylating eIF4E via interaction with the C-terminal region of eIF4G. Alternatively spliced transcript variants have been noted for this gene. [provided by RefSeq, Jan 2012] (NCBI Entrez Gene Database, 8569)
